Organism: Homo sapiens
Source: Harmonizome dataset LINCS L1000 CMAP CRISPR Knockout Consensus Signatures
Set type: gene perturbation
Association: gene-gene associations by differential expression of gene A following perturbation of gene B
Measurement: gene expression by L1000 assay

Increased expression (249):
GNAS, DEGS1, AMIGO2, JCHAIN, TBL1X, PEG10, TMEM158, PDGFC, LEF1, TM9SF3, ZFP36L1, PCP4, EFR3A, GOLGA8A, TGM2, SLC7A5, CCDC47, OSBPL10, OLFM4, NETO2, SEMA3C, KCND3, QPCT, PRKAR1A, PRKCA,
TGFBI, HERC2, SH3BGRL, NFATC3, TGFB1I1, TPSAB1, EFNB2, ID1, ADARB1, SCG5, BRCA1, SLC24A3, SLC26A2, KANK2, AGRN, JAG1, SOCS2, GNA11, KLHDC10, SIDT2, POU2AF1, PTCH1, TXLNA, DYNLL1, HIRA,
WT1, TMX4, ACSL1, BCHE, LBH, KAT2B, CCL19, CXCL9, RHOBTB3, GATAD2A, PLD3, WASHC4, TGOLN2, APOD, MMP7, RAD23B, ENTPD4, CHAC1, CDK13, MYBL1, CD40, BRD4, ATP8A1, SRSF11, IRS2,
CPA3, ATP6AP2, RNF6, TFPI2, NAA15, ARNT2, TNFSF13B, PDIA3, XPOT, SMAD7, PID1, SYNE1, PLA2G7, CYP1B1, SUCO, MLPH, HLA-DQA1, SMARCA4, SLC7A8, APLP2, AKAP8L, NOTCH1, PDE4A, GLS, PDPK1,
COL4A5, ZBTB7A, PDE10A, HNRNPA0, METRN, OSBPL8, PIEZO1, RRS1, EML3, PNPLA6, NR2F1, SRPRA, TIMP1, NEAT1, WWC3, ELAPOR1, LGR5, ESYT1, MICAL2, SDC3, ZSWIM8, MAF, CROCCP2, ATP5F1E, PLXNA1,
HGSNAT, CERK, KLK3, BRD2, FAM3C, TAF15, ASNS, PTK2, TRIB2, PLAT, DPT, SQLE, RNF144A, ATP2A2, CD79A, MINPP1, FAM120A, ELF5, VCL, SMARCC2, REPIN1, PACSIN2, SPOCK2, GALNT11, CUX1,
KLK2, SRPX, BCOR, OAT, ADO, SMURF2, ESF1, DEFA5, IARS2, GREM1, CREBBP, HCRT, INPP5A, YTHDF3, RRM2, NPTN, CHD8, RAB2A, NBPF10, FBXW2, CSAD, NARS1, PRSS21, TOB1, ESR1,
PRUNE2, DPYD, ROCK2, NCKAP1, CDCP1, PLXNB2, LGALS1, PLCB3, RRBP1, UXT, PAFAH1B1, DNAJC12, SPRED2, NDRG3, GARS1, RAB5B, KDR, TSPYL5, PCDH9, ATMIN, PXDC1, CDC42EP3, SNAI2, SRRM2, ZNF266,
DDX3X, RAP2A, L1CAM, AGPAT5, CCL5, LAMB1, LAMP1, NCAM1, CALCOCO1, THOC2, VAMP1, APBA2, SNX1, ITGA3, SSH1, PNMA8A, CYP51A1, CDK19, CHD9, PRKACB, HNRNPH3, NOTCH2, CHD4, TOPORS, ABCC5,
MAGED1, DNMT1, CTSA, XK, DMXL2, ACSL5, PTK2B, LDOC1, CCNA2, FZD2, LUC7L3, TMEM131, COCH, PAX5, CDC25B, DVL3, MCOLN1, CXCL13, USP7, NUAK1, GANAB, TTI1, TLE4, SPG11

Decreased expression (250):
S100A9 S100A8 CA2 AKR1C3 F2RL1 PI3 CHEK2 ADM ACKR3 CXCL8 SPRR3 GJA1 CSTA PSMD4 SPRR1B S100A7 HILPDA SPRR1A IMPA2 SERPINB1 PAK1 IFIT1 BBOX1 LOX MAL
HBB CX3CR1 UCHL1 NREP AKR1B10 OPHN1 CYB5A AK4 PITX3 CLTB PLK1 SPRR2B LGALS13 MT1E MT1F SLPI DHRS9 NQO1 ALDOA CXCL14 HSPA2 AGT RALB GUCY2C ISG20
BAALC SMAGP MYBPC1 MUC5AC HSBP1 STEAP1 SERPINB2 LTF SELENOW CLNS1A KLF6 ATF3 NRN1 TFPI S100A12 MALL KRT6A RIDA MRPL18 RPA3 SELENOP LGALS4 POLDIP2 CFI MT1H
NHERF1 KLF4 JPT2 CFH GSTA1 ABLIM1 BIN1 ATP5F1C ALDH7A1 CRIP1 ATG5 DOK5 CLEC2B YWHAE MT1HL1 SRPX2 DAPK1 IL1R2 GCA COMMD10 APOBEC3A EFHD1 EGLN3 CXADR KCNJ15
SH3BGR GLDC ADAMTS5 MT1G SIVA1 LY6D HIKESHI MTUS1 ETNPPL PEX2 PSMC3 HSPA6 KRT6B SLC4A4 MRPL39 GLUL IFIT3 POSTN MNAT1 IL15 ME2 ENPEP KHDRBS3 SLC2A5 KRT17
TSPAN1 DRC9 RPS5 GPX2 ANG TMEM14A VAMP5 PSMB7 MT2A SAT1 AGTR1 TXN JPT1 POLR2I RPL39L DNTT SERPINB8 RMND1 LY86 MSRB1 IL1RN SPINK5 SLC15A2 ALDH3B2 GSTO1
ALPL IFITM2 TANK ADAM28 FABP5 REEP5 KLK6 EDN1 THBS2 UGT2B28 AGPS EIF4A3 CHMP2B GAB2 SLN PMAIP1 HSPD1 TMEM176A B3GNT2 DEFB1 MAPT NDUFA8 TTC1 SET GSTA4
SMCO4 MT1X CASP4 LASP1 MAFF OXA1L ASH2L ADH5 FERMT1 TMEM50B PKP2 AKR1C1 PTHLH PSMA6 FAM107A STOM LPAR1 SELENOT CRYAB EIF3K PSMD9 CASP1 TMEM45A PLP1 TCTN2
TNFAIP6 ICAM3 ADIRF RAB32 FZD5 RUVBL1 SNRNP25 CIAO3 KRT23 TGFB3 FOXG1 OSTF1 SNCA TRAPPC2L EIF4EBP1 TPM4 FAR2 AAMDC GDI2 S100A14 ASPA PLA2G2A BCAT1 CTSS PFKFB3
TDRD7 WFDC2 ZNF552 CXCL5 NDRG1 CDC123 LRRC17 AK2 BAG2 CDK2AP2 YIPF5 PIH1D1 PPA1 NMB MAFB MS4A6A SERPINB3 TMEM176B S100A2 NIT2 GLUD2 RAB4A SERPINB5 GSTP1 NPR3

Set: LRP12
low density lipoprotein receptor-related protein 12. This gene encodes a member of the low-density lipoprotein receptor related protein family. The product of this gene is a transmembrane protein that is differentially expressed in many cancer cells. Alternate splicing results in multiple transcript variants. [provided by RefSeq, Feb 2010] (NCBI Entrez Gene Database, 29967)
Link: https://ncbi.nlm.nih.gov/gene/29967
